Gene list: CPC020 VCAP 24H-BRD-K06666320-10.0
Species: Homo sapiens
Database: Enrichr library LINCS L1000 Chem Pert
Set type: genes differentially expressed after treatment with a drug or compound
Resource: https://clue.io/

Up-regulated or higher (222):
AASS, ABCC6, ABCF1, ABCF2, ACKR4, ACTG1, ACTL7A, ADAMTS8, ADCK2, ADCY2, ADRA2A, ADRA2B, AGO2, AGPAT1, AGTR1, AKR1C3, AKT1, ALDH18A1, AMN, ANK1, ANK2, AOX1, AQP1, ARHGAP28, ARID5B,
ASAH1, ASMT, ASPH, ATP4B, ATP5F1D, ATP5MJ, ATP6V0E1, BCL10, BCL7C, BCR, BET1, BICD2, BRD3OS, BTBD1, C2CD5, CARD8, CASP1, CCDC25, CCKAR, CCL25, CCND2, CD163, CD244, CDKN2D, CERS4,
CLDN7, CMAS, COCH, CRBN, CRHR2, CTRL, CXCL9, DDB1, DDB2, DDX28, DHRS7, DTNA, DUSP22, DUSP3, DXO, DYRK2, EBF2, EDA2R, EDEM3, EHD1, EI24, EIF3B, ENTPD4, EPB41L1, EPB41L3,
EPS15, ETF1, FAM234B, FHL2, FOXF1, GABBR2, GABRB3, GAPDH, GNL3L, GPC4, GRID2, GSAP, GTF2H2B, H2BC4, HAVCR1, HDC, HFE, HLA-DMA, HNRNPA3, HOXB8, HSPA13, HTR3A, ICOS, IGFBP1, IGHM,
IL27RA, INPP5B, INSL3, IPO9, IQCH, ITPKC, ITSN1, KCNA6, KCNK1, KCNS3, KDM4A, KHK, KIF18B, KLHL21, KLHL22, L1CAM, L1TD1, LHCGR, LIMCH1, LMF2, LMX1B, LOX, LOXL2, LSM14A, MAGI2,
MAP4K5, MCFD2, MED12, MEIS3P1, MIS18A, MTCL1, NALF2, NBR1, NCR3, NEMP1, NEU2, NOS2, NOX4, NPAS2, NPHS1, NPM1, NPM3, NPR2, NPR3, NPTN, NPTX1, NPY, NR0B2, NR4A2, NRP1,
NTHL1, NTRK1, NTRK2, NUDT21, NUP188, OCEL1, OR2J2, OTOF, PATJ, PAX4, PAX8, PCGF3, PDE4DIP, PGRMC1, PIGH, PIP, PIP4K2A, PKLR, PKP3, PLCE1, PLSCR2, PLXDC1, PNKP, PNOC, PODXL,
POU3F2, PPFIBP2, PPIA, PPIB, PPP2R3B, PPP6R1, PRKAR1A, PSMB8, PTK2, PTMA, PTPRC, QARS, QKI, RAB2A, RAD51C, RBPMS, RFPL2, RFX1, RHOV, RIMS2, RNGTT, RPA1, RPL18, RREB1, RTN3,
SLC29A1, SLC30A10, SYK, SYNE2, TALDO1, TANC2, TBC1D1, TBC1D9, TCF12, TCP1, TDRD3, TMEM63A, TNFAIP8, UBAP2L, URI1, WASHC3, WNT7A, WSB2, XBP1, XPNPEP2, ZC3H7B, ZNF492

Down-regulated or lower (199):
CRB1 DHX34 OXSM GABRP ICAM3 DCAKD PTPRF FOXO1 CORO1A DHX38 DBP ZNHIT3 ALOX15B AKR1C1 ALDH9A1 ACSL5 DNAJC4 EMC9 BPESC1 ACO2 AFM PIK3R3 DEGS1 TGFBR2 DENR
CYP1A1 CHCHD7 ATP6V1D ANKRD36BP2 DIAPH2-AS1 PLOD3 CLN3 ZNF787 DCK APAF1 KIT CAPN1 CDC42 STAT5B CLTB KRT10 RHOG FYN BTBD7 FAM76A NNT LARP1 ADAMTS7 CR2 CCL5
GRB14 COASY GMDS ADGRB3 COPS8 BNC2 PMM2 HGF C6orf62 IFT122 GJB3 ACSBG1 BCAT1 ETFB EGFL7 BID DPYD ALDH4A1 CAPN9 HMBS GUK1 PROS1 ASGR1 PPARD CD81
EFCAB14 ZSCAN2 CRYZ EML3 PLS1 NUP210 CHRNA6 COPB2 DNAJB5 FIS1 ADM DDR2 FN1 ANKRD12 XPNPEP3 BCAT2 CADM4 BBLN IDH1 ZNF862 SOCS2 UFM1 CLCA2 ADD3 CACYBP
APOC4 AP5S1 QTGAL KIFBP CDV3 GYPA AKAP10 CENPC BABAM2 TOP2A FGFR2 CASKIN2 NUP133 TRAPPC6A HLA-DRB6 ADI1 CPNE6 POLD4 BCAP29 MOG ZSCAN18 EP300 UTP25 MIR9-1HG G6PC2
APOE SEC61A2 BHMT YJU2 CLIC4 ANGEL2 DSG2 HNRNPH2 BRCA2 CNOT4 HACD3 CLEC1B ETS2 BBS9 ERGIC3 PPIG VGLL4 RAB21 ARG2 PUM2 NGRN P2RY13 TUBB6 FERMT2 SKP1
CD84 CDC25A HLF GPR161 LINC00574 CCDC144A CACFD1 GNG5 GABPB1-IT1 CD14 LYRM1 ATP6V0A1 KCNJ13 PIGB GALNT6 GABRG2 C2CD2 ARNT2 OXCT1 CRYBB1 PSMC6 ALDOA BHMT2 CTSE CAPN6
ARHGAP1 B3GALT1 ZMIZ1 ATP5MG GATA3 DNAJC1 CD86 DHRS2 KARS1 EVX1 ME2 BAX FBXW4P1 FLT1 B9D1 PSMA7 ADAMTS9 ELAVL1 IL6ST CLEC11A CAPNS1 GLP1R CANX HFE
